Gene list: CDC6
Species: Homo sapiens
Database: Harmonizome dataset CM4AI KOLF21J CRISPRi Gene Perturbation Atlas
Description: cell division cycle 6. The protein encoded by this gene is highly similar to Saccharomyces cerevisiae Cdc6, a protein essential for the initiation of DNA replication. This protein functions as a regulator at the early steps of DNA replication. It localizes in cell nucleus during cell cyle G1, but translocates to the cytoplasm at the start of S phase. The subcellular translocation of this protein during cell cyle is regulated through its phosphorylation by Cdks. Transcription of this protein was reported to be regulated in response to mitogenic signals through transcriptional control mechanism involving E2F proteins. [provided by RefSeq, Jul 2008] (NCBI Entrez Gene Database, 990)
Set type: gene perturbation
Association: gene-gene perturbation associations by differential expression of gene A following perturbation of gene B
Measurement: gene expression by RNA-seq

Increased expression (445):
AKAP6, MAGI2, CORT, RELT, PTPN3, GPR108, NOMO1, ADAMTS14, PIEZO1, CHST14, CEBPD, KIFC2, MAFB, SPIB, WDR91, PHF19, CLEC4A, BMP4, MSANTD3, NEK8, NGB, BAG3, ZNF432, IL12RB2, PROKR2,
EGFL8, PLIN4, TVP23A, CXCL17, PRSS12, GAA, TAC3, CYP11A1, TPK1, C19orf47, SEPSECS, UNC79, HFE, MEIKIN, PDK2, CAPG, ZNF354A, SLC8B1, PDE4C, ZBTB7B, TUBGCP6, RUMY4, CD200R1L, ZFP37, MADD,
ADGRE2, PI15, SLC44A4, TREML2, NXPH3, TINAGL1, NPIPA2, BTC, MRO, MAGEA3, OR2A42, SLC26A3, ZNF491, CFAP74, ZNF18, TSLIG1, NOTO, ADTRP, RASSF5, TXLNB, MED25, ZBTB9, HYPK, SLC5A8, BGLAP,
FGD3, RPH3AL, CILP2, PLEKHM1, ADAMTS5, ENPP4, NUDT17, TMEM240, TNFAIP8L2-SCNM1, OLIG1, COL8A2, CD164L2, PER2, EFNA3, ORAI1, ZNF611, ZSCAN25, FAM194C, ABCG5, SNX5, CA4, SFXN3, FBLN5, TRPV4, ARSD,
TRIL, ARHGAP33, ARRDC4, LYST, PLP2, TMEM151A, PDLIM4, PNMA2, TOMM20L, PKD1L3, CASP8, RASA4B, CR2, SLC25A45, COLGALT2, GSTM4, CACNG5, KCNE3, CUBN, HEPH, NAA15, TRIM38, TNNC1, MYH3, DIP2A,
CLDN15, FKBP9, OTOA, OTOG, RIPOR1, MIX23, HTRA2, KCNQ4, ELOVL2, NEURL2, PROX1, TFF3, LMNTD2, CSGALNACT1, FMO3, SRGN, KRT86, MNMIP1, ODAD1, SEPTIN4, TEKTIP1, GARIN1B, TAFA1, SHISAL2A, C10orf143,
MSANTD7, IL6ST-DT, EPCIP, SPMIP2, CFAP100, TRMT9B, CCDC191, TSPOAP1, TEPSIN, SMIM36, GUCY1B1, STUM, BBOF1, LRATD1, NTMT2, DNAI4, KRABD3, COL4A4, COX6B2, TRIM69, PPP1R42, TSGA10IP, CYP2F1, BBS2, PRADC1,
MFSD2B, C3orf80, TUBA3D, TSSC4, MTNR1A, MEI4, GJA9, TAS2R4, HAAO, C1orf216, KLF11, CPNE5, IL1RAPL1, SYNJ1, POMZP3, CTU1, ZNF350, POU2F3, ZBTB22, KIFAP3, SYT15, LAMA4, ATP4A, TBX10, XKR5,
ASIC4, CASKIN1, SBSN, CXCL14, HCN4, ZNF578, KCNAB3, TFEB, PDE1C, LZTS1, FAM186B, DLC1, TMEM265, LIME1, KDM4D, ZNF549, DNAJC12, ZNF782, HOGA1, DCLK2, CXCR4, CRYBB3, OTUB2, SLC47A1, NIPAL3,
IL18, OR2F1, CCDC183, CRHR2, INPP4B, CCDC22, CBX4, CREG2, PABPC4L, NUTM1, UBQLN4, FRS3, VMAC, TMEM54, WDR72, PDGFRA, C3orf49, F2R, FZD8, MFSD6L, BANK1, SKAP1, SNTA1, MAP1LC3B2, GABRB1,
OR56A1, ZNF2, APOM, APBA3, RAI1, CDH15, CER1, UPK1B, ZNF415, TSPAN15, KLHL10, HPCA, GPC1, PAH, CSDC2, RGS2, SPATA16, SERPINB3, BCL3, DMRTB1, SNAP91, TEX22, RSPH9, CPN1, TBKBP1,
MEIS2, KCNA1, FAT2, PLCD1, NCOA3, ART3, ABCB5, CTXN2, LRP2, AARD, TRAPPC2, CEMIP, KLK13, SLC4A3, CRYBA4, TF, IP6K2, NFKBID, PRPH2, RNF208, AGAP5, PLD6, PLD1, EPHA3, SCARF1,
EIF1AD, DHRS4, RUMY1, RCN3, RBP5, ALDH1A1, DEF6, ACADS, DBP, OTX1, ICAM5, NLRP5, WNT5A, SETD1B, WNT9A, GPRC5A, MMP11, ANXA9, LRTM1, CYSRT1, PFKFB2, CHD1L, ASGR2, TMC2, ATP1A4,
IKZF3, PLXNA3, CHRNB4, CHRNB3, OIT3, TNFSF9, CFAP54, ZNF804A, TIE1, ANKRD45, DNAH2, RNASEL, NLRX1, PADI2, TGM5, PRKAR1A, APOL1, GPATCH11, GATAD2B, TESK1, VWC2, ATP2A1, SLC51B, UBOX5, FSTL5,
C17orf100, PNMT, MAPK8IP1, WBP2NL, PPFIBP2, PURA, GABRG2, ALG3, FKBP5, FNDC10, BEX1, CNKSR2, RHNO1, TMEM114, REC8, CCNJL, PDE5A, MARCKSL1, CYB5R3, CASP3, PYCR1, EME1, AP1B1, FYN, TMEM108,
C1GALT1, UNC119, GAB1, MAFG, NTS, PPP2R2B, GMDS, CSNK2A2, XYLT1, SMURF2, ACSS3, ZFP41, KIAA2013, CA14, ZNF250, NOTCH2NLC, NPM2, ABCA1, ZNF79, HDAC10, ZNF419, MVK, FAM151B, NR2E3, SPTLC3,
PTGER2, UBE2L5, SLC8A2, EPS8L1, ZFP36, TRIM72, AIFM2, P2RX4, FAAP20, PIN4, FBXO3, LPCAT2, ZNF182, SDR42E1, CNPPD1, GOLGA8A, GPM6A, CDX4, SCN4A, ZNF783, NEFL, ZNF154, PLPPR3, NPR2, LHFPL1,
FGF8, C12orf57, CEP89, PDE4A, CD109, PLEKHA5, DGKQ, FAM13C, CFAP69, RARA, MCFD2, HTATIP2, NPTN, RNF114, MRPS6, USP15, GSK3B, ANKRD13C, PDE3A, PARL

Decreased expression (212):
EFNB2, POLR3F, TTLL12, MYO1C, ANO2, HPDL, EIF2AK3, GSK3A, TMEM218, CIBAR1, ADAMTS2, ZFYVE1, TRIM36, MMP15, CEP95, ZNF667, GRIK3, MGAT3, ZNF473, MLLT1, CELA2B, HYI, ZNF584, SDHAF1, MUTYH,
MPST, TMEM150C, GATM, ZNF669, RPS6KA5, ATP1B3, IKZF5, DIO2, ZFYVE27, DDX28, SUSD4, NUDT19, TBC1D8B, GLIS2, OLFM2, DRAM1, MRM1, BOD1L1, SESN1, DBNDD1, FDXR, OLFML2A, SSH3, SLC16A2, ZNF45,
MRRF, MOGAT1, GNG3, ZNF223, RDM1, FAM219B, ST6GALNAC6, RNF170, RIOX2, CCDC181, STAC2, COASY, TPRG1L, FBXO41, FAM241A, POGK, TEP1, USP14, ERCC6, RGP1, UBALD1, SLC1A6, VGLL3, RNASET2, STYX,
SLC33A2, STT3B, IGFBP2, MTMR7, GLA, CPEB1, ING4, YAF2, DOC2A, RGS20, RIPOR3, POP7, WDR47, LARGE1, JAK3, ZNF785, CRNKL1, SLAIN2, TRIM26, MECR, PEMT, PPP1R12A, UAP1, IDH3A, PDLIM1,
PCLAF, LAS1L, PRDM5, ZYG11B, ZDHHC18, PGCKA1, WIPF2, HEATR4, FOXA3, SP110, USP43, PLXNB2, KCNMB3, SMTN, TYSND1, FAM227A, GPC5, MSL3, CSK, ITGA2B, CENPT, EIF4A3, VOPP1, AMBRA1, ECPAS,
EIF4E3, EID2, PIK3C2A, EFTUD2, TOX3, PYM1, ZNF41, CYB5R2, MAMDC2, FNBP1L, TRPC1, MAP2K1, SFI1, PRR5L, ABL1, SART3, DAZL, UNC50, RNH1, RUFY2, ZMYND8, SLC23A2, FKBP15, ENTREP2, ARHGAP18,
POLD4, CEP131, TSKU, CFAP96, CALCOCO1, CLVS1, ABCB8, HERC6, COMMD8, RNF122, GIPC2, ZBTB18, WDR17, PLA2G3, U2AF1L4, KLC4, CR1L, PIK3AP1, RPUSD1, USP21, GALNT16, SMG8, HOMEZ, GNB3, POLG,
IER5, LEMD1, NF2, AFP, SMIM10L2B, TNFAIP1, ABCA5, INTS8, RASSF4, ZNF500, SCPEP1, CDK5, EFHC2, CCDC157, CLIP3, FNTB, GABRP, TRIM61, NBPF3, PCF11, PRKAG1, DNAJC4, ANKRD13B, RANBP2, CCT6A,
SLC16A1, APELA, MAGT1, ARHGAP32, PTPN1, FHIP1A, MIOS, DENND1A, WDR3, NDUFB6, VPS54, STOML2
